Gene set: BRD-A19248578_L5288-1MG_A549_6.0_h_10.0_um
Species: Homo sapiens
Database: Harmonizome dataset LINCS L1000 CMAP Signatures of Differentially Expressed Genes for Small Molecules
Set type: small molecule perturbation
Association: gene-small molecule associations by differential expression of gene following small molecule perturbation
Measurement: gene expression by L1000 assay

Increased expression (56):
NEU1, MAN1A1, PLAAT3, IGFBP5, FOXN3, AMDHD2, RSRP1, RAP1GAP, A2M, OS9, CITED2, CD36, TNS1, FAM117A, SLC1A1, 1060P11.3, NOSIP, GRN, CCNG2, JAG1, VAMP1, YPEL5, SOX4, SLC2A3, SERPINI1,
CTSA, PEG3, TXNIP, SLC38A2, SLC6A8, WFDC1, PBXIP1, FRY, GSDMB, FOXO4, CTDSP2, RAB11FIP1, CCDC28A, PTGS2, PDGFRA, VGLL4, GULP1, HDAC5, CTSV, BAMBI, SH3BGRL, NFIL3, MBNL1, ARG2, WDTC1,
PACSIN2, GNS, RBPMS, SCPEP1, PLA2G15, IGL

Decreased expression (59):
- DKK1 (dickkopf Wnt signaling pathway inhibitor 1)
- CCL2 (C-C motif chemokine ligand 2)
- GPRC5A (G protein-coupled receptor class C group 5 member A)
- EFEMP1 (EGF-like fibulin extracellular matrix protein 1)
- RRS1 (regulator of ribosome synthesis 1)
- PIR (pirin)
- CDC25A (cell division cycle 25A)
- FOSL1 (FOS like 1, AP-1 transcription factor subunit)
- CCN1 (cellular communication network factor 1)
- THBS1 (thrombospondin 1)
- PPIF (peptidylprolyl isomerase F)
- EGFR (epidermal growth factor receptor)
- SACS (sacsin molecular chaperone)
- CAV1 (caveolin 1)
- UPK1B (uroplakin 1B)
- EXOSC2 (exosome component 2)
- CXCL8 (C-X-C motif chemokine ligand 8)
- SLC25A15 (solute carrier family 25 member 15)
- EMP1 (epithelial membrane protein 1)
- EMP3 (epithelial membrane protein 3 (MAM blood group))
- NOP16 (NOP16 nucleolar protein)
- C6orf62 (chromosome 6 open reading frame 62)
- POLE2 (DNA polymerase epsilon 2, accessory subunit)
- SLC39A8 (solute carrier family 39 member 8)
- CHI3L2 (chitinase 3 like 2)
- WDR43 (WD repeat domain 43)
- ALDH1A3 (aldehyde dehydrogenase 1 family member A3)
- ID2 (inhibitor of DNA binding 2)
- GCLM (glutamate-cysteine ligase modifier subunit)
- GABPB1 (GA binding protein transcription factor subunit beta 1)
- TGFBI (transforming growth factor beta induced)
- CXCL2 (C-X-C motif chemokine ligand 2)
- FHL2 (four and a half LIM domains 2)
- C3 (complement C3)
- RPIA (ribose 5-phosphate isomerase A)
- SERPINE1 (serpin family E member 1)
- NFKBIA (NFKB inhibitor alpha)
- ENC1 (ectodermal-neural cortex 1)
- SCG5 (secretogranin V)
- SLCO1B3 (solute carrier organic anion transporter family member 1B3)
- MYC (MYC proto-oncogene, bHLH transcription factor)
- SLC7A11 (solute carrier family 7 member 11)
- AXL (AXL receptor tyrosine kinase)
- RDX (radixin)
- RELB (RELB proto-oncogene, NF-kB subunit)
- GRWD1 (glutamate rich WD repeat containing 1)
- ARPP19 (cAMP regulated phosphoprotein 19)
- CCND1 (cyclin D1)
- ID1 (inhibitor of DNA binding 1)
- RGS2 (regulator of G protein signaling 2)
- SMAD3 (SMAD family member 3)
- PON2 (paraoxonase 2)
- SORD (sorbitol dehydrogenase)
- TIPIN (TIMELESS interacting protein)
- AP1S1 (adaptor related protein complex 1 subunit sigma 1)
- GADD45B (growth arrest and DNA damage inducible beta)
- SLC35F2 (solute carrier family 35 member F2)
- CDCA4 (cell division cycle associated 4)
- ADORA2B (adenosine A2b receptor)
